Organism: Mus musculus (genes given as human orthologs)
Source: ChEA3 benchmark signatures
Content: genes that go up after a single transcription factor is knocked out, knocked down or overexpressed (GEO study)

Genes (137):
ACTC1, ADAMTS7, AFF3, AHSP, ALX4, ANGPTL1, AP1S3, BCAT2, BNC1, BTG4, C1QTNF3, CACNA1C, CAP1, CCN4, CCSER1, CDC20B, CDH15, CELA1, CHODL, CIB3, COL3A1, CPM, CTNNA2, CTSE, CTSK,
DLX2, DLX5, DMRT2, EBF2, ELOA, ESR2, FAM107A, FBXO41, FGF18, FGF9, FMOD, FRZB, FST, GALC, GDF10, GGA2, GPC3, GPLD1, GPRC5B, GREB1L, GRIFIN, H2BC4, H4C2, HIC1, HOXA10,
HOXD13, HS3ST3A1, IGFBP3, IGFBP5, IL20, IL9, ISLR2, KCNE5, KCNH7, KCNK2, KCTD12, KRT15, LRRN2, LYPD2, MAB21L1, MADCAM1, MCTP2, MEFV, MEOX1, MGP, MPPED1, MSC, MYEF2, MYMK, MYOG,
NCAN, NEFL, NUDT21, NXNL2, OPTC, P4HA3, PAMR1, PAX7, PAX9, PCDH8, PDGFA, PGM5, PIK3AP1, PKDREJ, PMAIP1, POU3F1, PPP1R3D, PRDM1, PSPN, RAB39B, RBP1, RBP4, RIN2, RPL17, RPS19,
RSPO1, RTL3, RXFP2, SCUBE1, SERTAD4, SETD1B, SHBG, SIM2, SLAMF9, SLC15A2, SOSTDC1, SPOCK1, SPRED3, SST, STAG3, STAMBPL1, SYNPO2L, TAC1, TBX22, TFAP2A, TGFB2, TGM4, THSD4, TIMMDC1, TJP3,
TLCD2, TMEM14C, TMEM150A, TMEM178A, TNC, TSHZ1, UCHL1, VGLL2, VWA2, WDFY1, XIST, ZIC1

Experiment: LMX1B KO MOUSE GSE10516 CREEDSID GENE 84 UP
